# Gcn2 Cerebellum Knockout GSE79929

Organism: Mus musculus
Source: Enrichr library RNA-Seq Disease Gene and Drug Signatures from GEO
Set type: genes differentially expressed between conditions of a GEO RNA-seq study
Resource: http://www.ncbi.nlm.nih.gov/geo/

Up-regulated or higher (496):
A2m Abca2 Abca7 Abhd16a Acin1 Acot11 Actb Adam11 Adamts10 Adarb1 Adcy1 Adgrb1 Adgrl1 Adora1 Agap2 Agap3 Agpat3 Agt Aifm3 Akt2 Aldoa Aldoc Als2 Ank1 Ank2
Ank3 Ankrd40 Anp32a Apba2 Apbb1 Apc2 Apoe App Appl2 Arhgap21 Arhgef2 Arhgef7 Arrb1 Astn2 Atp1a1 Atp1a2 Atp1b1 Atp1b2 Atp2a2 Atp2b1 Atp2b2 Atp2b3 Atp5f1b Atp9a Bcar1
Bmp1 Brsk1 Brsk2 Bsn Btbd3 Ca4 Cacna1a Cacng7 Cadm1 Cadm3 Caln1 Camk2b Camk2n1 Camk4 Cbln1 Cbln3 Cbx6 Ccni Cd81 Cdc42bpa Cdc42bpg Cdc42ep4 Cdh15 Cdk16 Cds2
Celf4 Celsr3 Cerk Chd4 Chd7 Chd9 Chgb Chn2 Ckb Clip3 Clstn1 Clstn3 Cnnm1 Cnpy1 Cnr1 Cntn2 Cntnap1 Coro2b Cox4i1 Cox6a1 Cox8a Cpe Cpeb4 Cplx2 Crtc1
Csdc2 Csrp1 Ctdsp2 Ctsd Cxxc5 Cyth1 Nopchap1 Ilrun Daam2 Dab2ip Dclk1 Dctn1 Ddr1 Ddx3y Dennd5a Dgcr2 Dgkz Dip2b Dlg4 Dlgap1 Dlgap3 Dnm1 Dpp6 Dpysl4 Dtx3
Dusp5 Dusp8 Eef1a2 Efr3b Eif2s3y Elavl3 Elmo2 Emc10 Eno1 Enpp2 Epb41l1 Epha8 Ephb2 Epn1 Ewsr1 Extl3 Fads6 Fam107a Fam131b Fasn Fat1 Fat2 Fbrsl1 Fbxl16 Fgfr1
Fnbp1 Fndc5 Foxo3 Fry Gabra6 Gabrd Galnt13 Gapdh Gas7 Gdf10 Git1 Glul Hectd4 Gm28438 Ajm1 Golga7b Gpd1 Gpm6b Gpr158 Gpr162 Gpr37l1 Gprc5b Gpsm1 Gramd1b Grik3
Grin1 Grin2c Grina Grk2 Grm4 Gse1 H1f0 Hba-a1 Hba-a2 Hbb-bs Hcn2 Hepacam Hipk1 Hr Hsp90aa1 Htra1 Htt Igfbp5 Igsf21 Il16 Inpp5j Ip6k1 Iqsec1 Itga7 Itm2c
Jph4 Jund Jup Kank2 Kat6a Kbtbd11 Kcna2 Kcnc1 Kcnc3 Kcnj9 Kcnk1 Kcnk3 Kcnq2 Kcnt1 Kdm5d Khnyn Kif1a Kif1b Kif5a Kirrel3 Klc1 Kmt2a Kmt2d Kndc1 Lgi2
Lgi3 Lmbrd1 Aatk Lrp1 Lrrc8a Lrrn2 Ltbp3 Ly6e Lynx1 Madd Man2a2 Map1a Map1lc3b Map3k12 Map7d1 Mapk8ip1 Mapk8ip2 Mapk8ip3 Mast1 Maz Metrn Mgat3 Mical2 Mical3 Miga1
Mindy2 Mlf2 Mmp24 Mpp3 Mprip Mroh1 mt-Atp6 mt-Nd1 mt-Nd2 mt-Nd5 mt-Nd6 Mt1 Mt2 Mt3 Mtch1 Mtcl1 Mtcl2 Mtss2 Mturn Mxd4 Mybpc3 Myh14 Ncald Ncor2 Ndrg2
Ndrg4 Neurl1a Neurod1 Neurod2 Nfic Nfix Nisch Nkain1 Noct Npdc1 Nptx1 Nptxr Nr1d1 Nrep Nrxn2 Ntn1 Ntrk2 Ntrk3 Numa1 Nwd1 Oga Ogt Olfm1 Pacsin1 Pak1
Paqr8 Patj Pcbp4 Pcdh1 Pcif1 Pcsk1n Pde1c Pdk2 Pea15a Pfkm Phc2 Phyhip Pink1 Pip5k1c Pitpnm3 Pkd1 Pkm Pla2g7 Plch2 Plcxd2 Plec Plxna1 Plxna4 Plxnb2 Pnkd
Ppfia4 Ppip5k1 Ppp1cc Ppp1r1b Ppp1r9b Ppp2r2c Ppp5c Ppp6r1 Prkce Prkcz Prpf8 Prrc2a Prrc2b Prrt1 Psap Ptch1 Ptgds Ptpn11 Ptprs Rab15 Ralgds Rap1gap2 Rapgef1 Rapgef4 Rasa3
Rbfox3 Reln Retreg2 Rims3 Rims4 Rmnd5a Rnf112 Rnf123 Rnf208 Rph3a Rpl13 Rps6ka1 Rsrp1 Rundc3a Samd14 Sbk1 Scd1 Scd2 Scg3 Schip1 Scn1b Scn2a Scn2b Scn8a Sec14l1
Selenom Selenop Selenow Sema7a Serinc3 Sez6l Sez6l2 Sgk1 Shank1 Shank2 Shank3 Shf Sipa1l3 Sirpa Ski Slc12a2 Slc12a5 Slc17a7 Slc1a2 Slc20a2 Slc25a22 Slc2a1 Slc38a1 Slc38a6 Slc43a2
Slc4a4 Slc6a1 Slc6a17 Slc6a8 Slc8a2 Smg1 Snrnp200 Snrnp70 Socs7 Sorl1 Sparc Speg Spen Spock2 Spon1 Spop Spryd3 Sptan1 Sptb Sptbn2 Sptbn4 Srcin1 Srgap2 Srgap3 St3gal2
St3gal5 St6galnac4 Stat2 Stx1b Stxbp1 Susd6 Sv2b Syn2 Syne1 Syngr1 Syt1 Syt13 Syt2 Syt4 Syt7 Tardbp Tcp11l1 Tecpr1 Tesc Tiam1 Timp4 Tlcd3b Tle3 Tle5 Tmcc2
Tmem132a Tmem151b Tmem201 Tmem229b Tmem59l Tmem63c Tmod2 Tns3 Trf Trim3 Trim62 Trio Trpm3 Tspan5 Tspan9 Tspoap1 Ttr Ttyh1 Tuba1b Tuba4a Tubb4a Tyro3 Ubash3b Ubb Ubr4
Ulk1 Unc80 Usp19 Vat1l Vsnl1 Wasf3 Wdfy3 Whrn Wnk2 Wnt7a Wscd2 Ypel3 Zbtb18 Zfp385a Zfr Zic1 Zic2 Zmiz1 Zmiz2 Zfp106 Zfp219

Down-regulated or lower (498):
Lars2, Ptprd, Me1, Ttll7, Asrgl1, Rasgrf1, Gsn, Mllt11, Arcn1, Sik3, Gria3, Gls, Synpr, Spred2, Cpd, Nav1, Epm2aip1, Gphn, Oaz2, Cldn11, Mars1, Papola, Nid1, Itpr1, Acox1,
Plekhg1, Calm1, Ankrd12, Fbxo3, Gm10123, Disp2, Dpp10, Hook3, Slc1a3, Atp6v1g2, Akt3, mt-Nd4, Dnm3, Srsf5, mt-Co3, Mbp, Nsf, Zfp1009, Vps13a, Gnaq, Enpp6, Ywhaq, Actg1, Cacna2d1, Vdac2,
Dnajc7, Rec8, AC149090, Ywhah, Adcyap1r1, Zeb2, Smarca5, Srpk2, Ciart, Zcchc12, Dnajb14, Tulp4, Ablim2, Rgs17, Cacna1g, Zbed6, Atf4, Rab6b, Sybu, Grm1, Mybpc1, Lgr4, Ldha, Per2, Sfpq,
Cdh8, Pdha1, Lamp1, Fam168a, Stau2, Hnrnph1, Ube2n, Ncam1, Mal, Ddx3x, Pja2, Peg3, Far1, Nnat, Sptbn1, Pnisr, Fabp5, Srrm1, Gab1, Plcb4, Prepl, Tomm20, Dynlt3, Gria1, Trpc3,
Map7d2, Arap2, Pax6, Unc5c, Ywhag, Washc2, Azin1, Zfand5, Mtus2, Sema5a, Gars1, Setbp1, Snhg11, Asph, Fgf12, Dclk2, Ca8, Morf4l2, Atrx, Gm7336, Hsbp1, Ttc3, Rab6a, Ddx5, Rock2,
Cmya5, Ppp3r1, Atp6-ps, Cdc50a, Tmx4, Nrcam, Setd5, Hpcal1, Pgap1, Tuba1a, Cadm2, Tob1, Hnrnpa3, M6pr, Canx, Dhx9, Ube2k, Mog, Sirt2, Pgk1, Zmat3, Nsg1, Bub1b, Dusp11, Cntnap2,
Doc2b, Sema3a, Fgf13, Psmd1, Vim, Hmgcs1, Dync1li1, Ttc14, Eef1a1, Mbnl2, Tmem181a, Enah, Eif1, Gprasp1, Sparcl1, Raph1, Hp1bp3, Inpp5f, Atrn, Apc, Rufy3, Nuak1, Paxbp1, Prdx2, Rab10,
Arnt2, Ppp3ca, Fyn, Rnpc3, mt-Nd4l, Rreb1, Atp2b4, Armcx2, Adam22, Zwint, Copg2, Cpne9, Atl2, Bcan, Tmtc2, Bmf, Slc25a4, Fktn, Gatm, Dner, Gria4, Ankib1, Add3, Cdc42, Hspa8,
Stk17b, Kras, Scg5, Epha4, Hsp90b1, Gdi1, Mapre1, Baiap3, Sub1, Dock10, Rtn4, Secisbp2l, Kcnip1, Pdia3, Hopx, Ywhaz, Ntm, Psd3, Matr3, Prkar1a, Trib2, mt-Nd3, Trp53inp2, Mtmr4, Plpp3,
Stx7, Sars1, Tpm3, Atxn10, Gm21092, Cbarp, Cd47, Cars1, Ptprm, Rgs8, Ptp4a1, Prox1, Ubqln2, Tnc, Pcdhga12, Ndst3, Map6, Vamp1, Stag1, Pcp4, Evi5, Kifap3, Qki, Gng2, Tmem130,
Ccdc73, Tubb2a, Slc6a11, Nefm, Plp1, Dbndd2, Gm9531, Vcp, Rap1a, Cnp, Prkacb, Map9, Aldh7a1, Dmxl2, Hlf, Ermn, Eps15, Ccp110, Calr, Ccar1, Zmynd11, Slc16a1, 6820431F20Rik, AI314180, Eif4a2,
Erdr1x, Mpzl1, Dcaf7, Tspyl4, Pik3r3, Tnks, Eif2s3x, Rgs7bp, Vdac3, Ywhae, Hspa5, Kdm6a, Flnb, Marcks, Ptprr, Syp, Gm6741, Nedd4, Cfl1, Zcchc18, Luc7l2, Gria2, Pdia6, Arl8b, Cplx1,
Ptn, Impact, Myh10, Eif5a2, Wdr26, Ccdc88a, Per3, Aak1, Fkbp1a, Plppr4, Steap2, Rora, Lamc1, Lpgat1, Nfasc, Icmt, Scoc, Braf, Dpysl2, Reep5, BC005537, Rnf152, Pkia, Stx12, Dbp,
Snrpn, Ppp1r17, Mdh1, Ap2b1, Kdr, Sort1, Gm45062, Eno2, Atp2a3, Scarb2, Arhgap5, Taok1, Chn1, Aqp4, Tef, Rimklb, Srrm2, Clasp2, Gnptab, Calb1, Kcnab2, H3f3a, Epb41, Prkcg, Xbp1,
Map1b, Samd8, Cggbp1, Nbea, Maco1, Epb41l2, Nefl, Ankrd17, Chl1, Gjc3, Purb, Inpp4a, Adam23, Pcdh10, Thy1, Eif4a1, Uchl1, Eif2ak4, Tmem181b-ps, Ednrb, Lpar1, Calb2, Rtn3, Nrk, Mag,
Pcdh17, Atp8a1, Smarca2, Grin2a, Map2, Top2b, Nucleolin, Pllp, Slc9a6, Dagla, Col4a1, Per1, Kcnab1, Tmem178b, Rangap1, Grid2ip, Anks1b, Strn3, mt-Cytb, Hycc2, Hivep2, Rap1gds1, Nsg2, Dusp3, Nop56,
Nomo1, Gabrg2, Fkbp3, Sphkap, Eif5, Dzank1, Dio2, Mboat7, Igsf3, Pten, Sf3b1, Pakap, Gpm6a, Mtss1, Mbnl1, Trim37, Uhmk1, Mobp, Spag9, Nptn, Cdk14, Ckmt1, Sccpdh, Tspan3, Spock3,
Spred1, Mid1, Pvalb, Slc22a23, Asns, Agps, Itfg1, Rtn1, Selenoi, Grid2, Itgb1, Ubc, Srsf2, Itm2b, Reep3, Gm26992, Tppp, Cadps2, Gpr37, Hnrnpdl, Tmeff2, Usp9x, Tia1, Tspan2, Ahi1,
Trak2, Dnaja1, Marcksl1, Acap2, Efnb3, Hmgcr, Ttll5, Nos1, Ppp1r14c, Lancl1, Fubp1, Gm29216, Pfn2, Ints6l, Usp11, Nmt2, Tenm2, Atp5f1a, Mpc1, Snap91, Rbfox2, Nsd2, Ache, Csnk1e, mt-Co1,
Ptpn9, Hsp90ab1, Sez6, Stmn1, Dpy19l1, Phactr1, Klf7, Gabra1, mt-Co2, Nfib, Ssr1, Trp53bp1, Serpine2, Ugt8a, Stmn4, Cntn1, Pcdhga8, Oxct1, Pak5, Prkar1b, Slc15a2, Atp2c1, Chd3

Study: GSE79929
